Genes Down-Regulated In Secretory Ependymal Cells Of R6/2 Vs WT PMID32681824
Mus musculus, Enrichr library HDSigDB Mouse 2021

Study: PMID:32681824
Set type: gene signatures collected for Huntington's disease research
Resource: https://www.hdinhd.org/

Genes (44):
Abhd2, Anks1b, Antxr1, Ap1s2, Armc9, Asic2, Atp2b1, Azin2, Bad, Ccdc148, Cdr2, Cfap43, Cntn1, Cx3cr1, Dlgap1, Dock7, Fam81a, Fgfr2, Leng8, Mapk4, Myrip, Nckap5, Notch2, Nr1d2, Odad1,
Pcolce2, Pcp4, Pdzd2, Pikfyve, Rfx3, Rfx7, Slc23a2, Snap23, Strip2, Tbc1d9, Tbcel, Tgfbr2, Thsd7b, Tsc22d1, Ube2r2, Ube4a, Vwa3a, Wdr17, Wls
